# Genes Enriched In Activated Vs Quiescent NSCs PMID29983386

Organism: Mus musculus
Source: Enrichr library HDSigDB Mouse 2021
Set type: gene signatures collected for Huntington's disease research
Resource: https://www.hdinhd.org/

Genes (536):
H2ac12, Jph1, Trim2, Ddx17, Psrc1, Vps13a, Rbm3, Tead2, Dkc1, Nudt21, Rfc3, Rbl1, Rsl1d1, Aard, Luc7l, Rrp1b, Map4k4, Jpt2, Cdca2, Arhgap19, Foxm1, Elavl2, Cdc25b, Hells, Ncaph2,
Rab11fip3, Mta2, Egfr, Prpf40a, Ccnd2, H3c2, Trim37, Mcm6, Myo1b, Cdc7, Baz1a, Prc1, Plk1, Dpysl3, Grb10, Rplp1rt, Smad5, Mtbp, H3c14, Tcf19, Uck2, Rad51c, Nans, Kntc1, Rps28,
Mrps5, Parpbp, Ythdf2, Cfl2, Naa50, Cenpe, Nol4, Hnrnpr, Pclaf, H2ac23, Igfbpl1, Snrnp25, Kpna2, Nup153, Mfap4, Cetn3, Brd3, Tgif2, Gng2, Ncapd3, Ncapg, Aspm, Ran, H2az1, Uhrf1,
Ptges3, Cenpk, Ppp1r14bl, Hes6, Mapre1, Rpl35rt, Ptbp1, Cdca5, Cdkn2c, Ascl1, Mis18bp1, Tedc1, Smc4, Ptp4a1, Eid1, Racgap1, Cdca3, Hmgb3, Rpl36al, Ifit2, Uchl3, Nxt1, Eef1g, Sae1, Ctnnb1,
Rps27a, Insm1, H2bc6, Rpl36, Kif22, Frat2, Hmmr, Erp29, Usp1, Dnajc9, Cdca8, Rcc2, Hnrnph1, Tuba1b, Lima1, Psmc3ip, Nphp1, H3c6, Zc3h7b, Nop53, Cpsf4, Pola1, Rbbp6, Arl4c, Hjurp,
Hmgn2, Rad18, Trim59, Cdk4, Dek, Ruvbl1, Cdc25a, Knstrn, Ppihl, Chek1, Brca1, Dll1, Arid2, Nsd1, Ncald, Gins2, Rps19, Nes, Ntng2, Hnrnpa2b1, Larp7-ps, Fus, Arx, H2ac13, Marcksl1,
Polr2f, Mcm3, Hnrnpu, Adam12, Npm1, Parp1, Otx1, Ube2c, Spc24, Dlgap5, Chd7, Rps10, Jpt1, Cit, Cnot6, Rad23a, Stmn1, Birc5, Kif2c, Ncaph, Gse1, Timeless, Kras, Dimt1, Dusp1,
Sdc1, Rpl39, H2ax, Bcas2, Rad21, Nutf2, Iqgap3, Cdk1, Cenpv, Suv39h2, Dnah11, Nol8, Rpl37a, Dck, Ect2, Ska2, Hnrnpa0, Pold1, Pak3, Zbtb12, Ddias, Ino80, Marcks, Ckap2, Sp1,
Anp32b, Ung, Nop58, Cpap, Chaf1b, Lsm4, Prpf31, Hmgb2, Hnrnpa1, Slbp, Uba2, Hdac2, Nup210, Aurka, Pknox1, Rpl36a, Tead1, Stil, Fxyd6, Mcm5, Asf1a, Rpl7, Bzw2, Rps4x, Nop10,
Rps3, Rcor2, Rack1, Wee1, Ckap2l, Cd247, Nfix, Fbrsl1, Mycn, Yeats2, Ubap1, Snrpa1, Dtl, Tpx2, Pmf1, Hdgf, Ppat, Septin11, Suz12, Rpl12, Camta1, Sinhcaf, Ccnb2, Orc6, Pabpc1,
Mki67, Defa31, Spag5, Sephs1, Smc2, Hnrnpa3, Incenp, Pde3b, Phf2, Hnrnpab, Gas2l3, Top2a, Glce, Ak2, Caprin1, Srsf3, Mms22l, Cdkn3, Rps17, Rpia, Ier5, Ddx39a, Aldh18a1, Dcx, Bub1b,
Evl, Nup214, Nudc, Siva1, Rpl35a, Creb1, Cdca7l, Pola2, Nap1l1, Kxd1, Gmnn, Neto2, Fignl1, Nsd2, Tardbp, Plxna2, Skp2, Pold3, Rps8, Pim1, Gins1, Nkd1, Bex3, Fscn1, Rpl29,
Usp21, Tyms, Kif11, Fos, Mettl1, Cenpa, Cwc22rt1, Stag1, Tmem131l, Gen1, Hmgn5, Haus6, Ptma, Rpl13a, Lig3, Pogk, Ranbp1, Rps27l, Pdzrn4, Dhfr, Vps37d, Gid4, Mettl9, Srsf2, Ssb,
Bub3, Poc1b, Sfpq, Dnmt1, Rpl4, Vrk1, Mthfd1l, Smc1a, Syncrip, Tipin, Rps2, Fanci, Srsf1, Haus3, Kif5b, Lmnb1, Etf1, Cdk6, Mdc1, Rps6ka6, Prkd3, Phospho2, Melk, H2bc15, Rps5,
Xrn2, Rps11, Nup205, Epha3, Rpl37rt, Rrm1, Sox4, Rpl23, Rpl15, Ncapg2, Rpl11, Rcbtb2, Ska3, Ncapd2, Dbf4, Rpl32, Atad2, Ccnd1, Gadd45g, Nedd4, Ccng2, Kif20b, Cenpf, Rpl23a, Serf2,
Ypel1, Cenpq, Mrpl18, Lsm3, Coro1c, E2f2, Fbxo5, Lars2, Pa2g4, Cdv3, Ccna2, Anp32a, Mapk1ip1l, Brd4, Matr3, Cenpm, Mrpl52, Hspd1, Jag1, Rpl34, Nrm, Nrxn3, Cad, Tk1, Haus1,
Cntrob, Kif23, H3c13, Elavl4, Lig1, Nop56, Cep112, Nup133, Pcna, Pbk, Panx1, B3gnt5, Rlim, Pspc1, Efna5, Ccnb1, Asf1b, Rnf2, Syce2, Nup85, Zbtb14, Mcm7, Cited2, Phf12, Asxl2,
Ubap2l, Kif18b, Mycl, Armc10, Banf1, Anp32e, Set, H2ac22, Clspn, Spc25, Gtpbp1, Pabpn1, Sf3b1, Nop9, Hsp90aa1, H2ac4, Cdc20, Ttll4, Bend3, Myt1, Rrm2, Ttf2, Plk4, Med10, Ankrd13b,
Bcl11a, Uba52, Ndc80, Polr2m, Inip, Prim1, Rps7, Mthfd2, Arhgap11a, Mcm2, Bclaf1, Sf3b2, Draxin, Knl1, Sox11, Aurkb, Tox3, E2f1, Nelfe, Taf1d, Arhgef7, Mex3a, Gjc1, Msn, Abracl,
Rps12, Vnn1, Zbed3, Kmt2e, Rbm17, Ccne1, H2bc21, Cdt1, Cdk2ap1rt, Kif20a, Rpl22, Sumo2, Tfdp1, H2bc14, Ankrd11, Smpd4, Cbx3, Hypk, Btg1, Rpa2, Cdca7, Acp1, Prim2, Hmgb1, Rps15a,
Efcab11, Oip5, Prr11, Ybx1, Zeb2, Nek2, Sarnp, Rnaseh2a, H3c15, Bub1, Isoc1, Rsf1, Dlx1, Tcerg1, Cdc6, Cmc2, Pum2, Naa16, Rasal2, Tex30, Neil3, Hnrnpf, Rpl27, Tmpo, Wdr12,
Homer2, Fancd2, Ier2, Ska1, Nucleolin, Btg2, Nptx2, Hnrnpdl, Tacc3, Ttk, Trip11

Study: PMID:29983386
